# BRF2

Organism: Homo sapiens
Source: CM4AI KOLF21J CRISPRi Gene Perturbation Atlas, Harmonizome

Up-regulated genes (327):
ABCA4, ABHD18, ACSL6, ACTL10, ADAM17, ADAM2, ADAMTS15, ADAMTSL5, ADORA2B, AGAP9, AGBL1, AGER, ALAS2, AMIGO1, ANKHD1, ANKRD62, ANKRD65, APOL6, ARAP2, ARHGDIB, ARL2, ART4, ASB9, ASNS, ATE1,
ATG4A, BATF2, BBOX1, BCL11B, BICRA, BMP4, BNIP2, BSND, C18orf32, C19orf47, C5orf58, C6orf163, C9orf43, CA7, CABLES1, CABP4, CALHM5, CAMK2B, CAPN6, CARD18, CATSPERT, CATSPERZ, CCDC102B, CCDC172, CCDC38,
CCDC78, CCR6, CDH1, CDH17, CFAP100, CFAP119, CFAP65, CHRM1, CHRNA9, CHTF8, CIMIP4, CKM, CLDN18, CLDN23, CLIC6, CLPSL2, CMPK2, CNTN6, COBL, COL22A1, COQ3, COX5B, COX6A2, CPLX1, CRIP1,
CRX, CRYGN, CSPG5, CTF1, CXCL17, CXorf58, CYP2A13, CYP2C19, CYSRT1, DCLRE1A, DCP1B, DDR2, DENND1B, DLL4, DNAAF8, DNAH17, DPM1, DR1, DSC3, DYNLT2, EGFL8, EIF3M, EMILIN2, ERVV-2, ETV7,
EXOC4, FAM124A, FAM131A, FAM177B, FAM186B, FAM237A, FAM43A, FBP1, FBXL16, FITM1, FLACC1, FOXD1, FOXP1, FOXP4, FXYD5, GABRR2, GABRR3, GAS1, GATA4, GBGT1, GC, GJA5, GJB5, GNA15, GOLM2,
GPR146, GPR3, GPX2, GRIN3B, H2AC25, H2BC26, H2BW1, H4C2, HCFC2, HDAC2, HHEX, HS6ST1, HTR1A, HTT, IAPP, IFI6, IL18, IL22RA1, INSL6, IPO13, JAG2, JOSD2, KAT6B, KCNE3, KCNH7,
KCNK10, KRT17, KRTAP13-4, KYNU, LCA5L, LCLAT1, LITAF, LMNTD2, LRIF1, LRRC71, LRRC72, LRRIQ1, LRRIQ4, LY6G6D, LYVE1, MAML2, MAT1A, MCHR1, MDFIC2, MEOX1, MEOX2, METTL24, MFNG, MGLL, MIEF2,
MLLT6, MMP3, MOG, MPV17L2, MRGPRF, MRNIP, MT1E, MT2A, MTNAP1, MTTP, MYH7B, MYO7A, NAPSA, NECAB1, NELFA, NGFR, NIM1K, NLRC3, NMBR, NMUR1, NOP10, NPIPA1, NPIPB9, NPR3, OR13A1,
OR2B6, OR3A1, OTX2, OVOL1, P2RY6, P2RY8, PARP3, PARS2, PARVG, PCDHA6, PCDHB13, PCDHGA11, PCDHGA4, PCP4, PDIA6, PDLIM3, PERM1, PHC2, PIDD1, POLR3D, POLRMT, POU2F3, POU3F2, PPP1R27, PPP6R3,
PRDM5, PSAPL1, PSRC1, PTGDS, PTPRS, RAB3B, RABL2A, RACGAP1, RAD21L1, RAP1GAP, RASGRP4, RBFOX1, RERG, RGS22, RNF181, RNF32, RNFT1, RORC, RP1L1, RPL4, RPS24, RXRB, SBK2, SCG2, SCML1,
SCN1B, SCN4A, SCUBE2, SDSL, SEMA4C, SEMA4F, SERPINB2, SERPINC1, SEZ6, SFTPB, SGCZ, SGSH, SH2D4B, SH3KBP1, SHBG, SIAH2, SIGLEC15, SLA, SLC17A6, SLC1A2, SLC26A8, SLC29A4, SLC3A1, SLC47A1, SLC47A2,
SLC4A10, SLCO4C1, SPATC1, SPI1, SPIN4, SPTB, SRI, SRL, SRSF2, STAR, STRIP2, SYDE1, SYNE3, SYNGR4, TAGLN, TCEAL2, TDRD10, TEKT3, TESPA1, TFAP2A, TGFB3, THBS3, TIE1, TIMD4, TLE6,
TMEM215, TMEM45B, TMEM82, TMPRSS3, TNFSF9, TRDN, TRIM34, TSGA10IP, TXLNG, UAP1L1, VAMP5, VHL, VPS37D, WDR24, WDR31, WNT16, YWHAB, ZFP28, ZNF165, ZNF230, ZNF232, ZNF440, ZNF507, ZNF595, ZNF879,
ZNG1F, ZW10
